Organism: Homo sapiens
Source: Enrichr library RummaGEO DrugPerturbations 2025
Set type: genes differentially expressed after treatment with a drug or compound
Resource: https://rummageo.com/

Up-regulated or higher (622):
FAM174B PDCD2 TSHZ2 CHD7 EPHA6 DYM TLR6 KCNMA1 PKD2L2 ZNF700 PDCD6 SMAP1 TNFRSF14 OR2A42 USP6 DNAJC21 GRIN2B RCC1 TDRD3 RRBP1 CD7 CHRNA10 BEX2 GBP2 LDB3
HTATIP2 CYB5R3 CCT5 CCDC88B RHOBTB3 PRAF2 ESRRA EPHB4 AK9 GJD3 HPDL DEGS2 EEF1A1 MTRF1L ASPNAT EIF3L LPCAT1 MS4A6A SPATA20 SMIM8 GOLGA8J MARCHF2 PKN3 MBLAC1 PRAMEF1
KLHL29 TIMM21 BEND5 NPM1 PLGLB1 APBB1IP DENND2D DCN MRPS10 HRK ATL3 SPHK1 LAPTM4B ECHDC2 ZCWPW1 DMAP1 KLC4 ROCK1 SVEP1 MSTN SLC27A4 GPX7 ZNF816 LBX2 SOX4
FLT4 TGFBR3L OR6C6 NAT16 CYTH4 KHDRBS3 NCOR2 PCDHAC1 NHLRC4 TRIML2 CHKB PRR33 CCDC180 TEPSIN PTPRS IGSF9B MYH13 KAT2A HBQ1 BICDL1 C10orf53 GIPR GOLGA8A RAB11FIP4 YIPF1
PRDM13 GABRA4 NPRL3 HMX2 PRXL2B SLC46A1 UBC FHAD1 MATK SYCP2L TSLIG3C TP73 MPIG6B EPPIN TSPAN17 VOPP1 CAPZB NINL RTL8C HNRNPA1 PARP12 RPL11 CFAP73 DIRAS3 CASP6
RNF157 AKR7L SH2B1 RHOBTB1 KIAA0930 SLFN13 CTTN FBXL22 FAHD2B NDUFS2 LRRC20 ATAD3A NOXA1 MAP3K11 OR11A1 GIPC3 HSBP1L1 CILP TNXB CSF3R SLITRK5 CATSPER2 RPP25 LILRA2 STMN3
ZC4H2 STAT5A WDR4 CELF6 PGGHG WDR1 CTDP1 DECR1 GDF5 A1CF SEPHS2 RMND5B RELL2 SMAD5 RORA CRIM1 CARMIL2 SLC8B1 CCDC127 MS4A4E MAPK11 TMCO4 HOXA5 AKAP9 ZNF813
DBN1 AXIN1 TCEAL1 OPRM1 ABCA7 PIAS2 NKD2 UQCRH UNC93B1 CTDSP1 RBM4 CXXC1 ADGRL1 TIGD1 CEP70 FCHSD1 RDX SPAG6 MYH7B CCDC200 ABHD17C FBXO17 BRF2 DDX39B EIF3E
DIO2 DGAT1 NEXN OTX1 ERAP2 UNC119 HEYL SNX24 TRAPPC2 PTPN14 LGALS9 CALM1 ATP6V1C2 ETV4 STARD3 CDK9 POU6F1 STEAP1 KIAA1328 SIGIRR THY1 RIGI TNIP1 TBCC MACROD1
OR2B2 CCDC92 TSPAN1 LPAR2 FA2H SPIN3 ATF7IP2 UBTF AMY2B DYNC2LI1 CCN5 ANKZF1 CCDC154 NME4 ZNF135 MED10 MELTF FBXO36 EGFL8 FAM193B RACK1 PRKRIP1 MEX3A MLF1 ADA
PCDH11X BANK1 F8A2 NMUR1 BASP1 HIC1 LILRB5 ZNF718 SH3GLB2 JAG2 LETMD1 MEIOB WDR70 OCIAD2 RERG SLC22A3 FADS6 PGC PITPNC1 CADM1 DDTL SPAM1 FSTL5 BRD9 OR4F17
ZNF114 PILRB INPP5J UTP6 GPR155 DTX4 NSA2 PCDH11Y CLPTM1L TRIM74 ST3GAL3 PLCD1 SLC2A11 COL8A2 ADAMTS9 OPRK1 PLPP2 LRRC61 IL18 BARX2 EBPL RPL37 ZBTB20 NFIX NUDCD2
INF2 MGMT PDK2 BCKDHA ACY3 AHI1 MSL3B TRIM38 SARM1 KIT RUNDC3A COMMD3 FBXO32 KLHL23 CNOT2 C11orf97 ZP3 SLC9A4 CCNI CD300LB TAPBPL MOCS2 FGFBP3 TJP3 RBKS
FSCN1 SMIM20 KCNQ4 TMPRSS9 TRIM6-TRIM34 NCALD CARD11 ARHGAP44 SPG7 OR1A1 CEP43 PLAC8 KANTR EXOC3 CEP72 ARTN ASCL2 MRPL36 CNPPD1 KIFC2 HES6 IL2RG THEM4 AKR1C1 ANKHD1
KTN1 STX18 SLC25A4 IL32 RPS6KL1 EFCAB12 B3GNT7 SNAP25 ZNF512B DBNDD2 AARD IGSF1 CYB5A TTC39C AKR1C2 ZIC2 TNIP2 PICK1 OCLN MXD4 ZNF785 RUBCNL SLC35F6 HOXA3 TMEM102
RRAD SLC60A2 WDR64 FBXO25 POTEF MECOM ADAMTS10 AKR1E2 SPATA7 LDHD TGM5 CPEB1 CD300A SHISAL2A POLG2 UPF2 ELAVL3 PGAP2 NEFH EMC10 MYH3 TF CT45A7 MRPS30 LRRC69
IFNLR1 SLITRK6 MMEL1 PIGZ TMEM156 SCUBE1 EPOP ARL17B CYB5R2 ADAMTS6 GLOD4 CCDC102B HOXA7 KRTAP11-1 MIER2 MPO ZNF671 SLC25A5 TTLL3 UBA7 DHRS9 PGAP4 CLYBL IGLL5 POLL
H3-3B CCL27 PROC OPLAH EXO5 ST8SIA5 GDPD3 AIFM3 PRKG2 E2F1 BRIX1 SLC48A1 MT1H NBDY GALP SHOX2 ZNF454 DBNL SLC2A5 AKR7A3 PLAAT4 TATDN1 CPTP HSD17B4 ZNF532
ARMC9 CASTOR2 SPINT1 IFTAP UIMC1 YJEFN3 HLA-C MARCKSL1 SPATA31A7 PGPEP1 NXN KATNAL2 DPYSL4 MRPS27 MITD1 SBDS TBX6 SMAD1 DPEP2 SERPINI2 PLPP7 PAIP1 NDRG3 SUB1 PRUNE2
ADAM28 LIMK1 RNF207 SDK2 CCDC125 AGMAT FCSK SMC4 SH2D3A LZIC ZNF839 WIPI2 LCN9 IRF1 CCDC32 PPP1R1B ATP5F1A DHRS3 TECPR1 PARP10 CPT1B C3orf62 ELP2 ZNF763 OFD1
TMEM235 INO80B ERFL AIG1 PNPLA4 C20orf96 PCDHA6 AMMECR1 D2HGDH EPS8L2 CUTC CFAP54 CENPH DYNC1I1 SEMA6A LSP1 FCMR TCEAL8 GNMT ZFP14 ZNF205 H2AC4 ATF5 OR6K3 TPGS2
PINK1 KLRG1 SSX1 GTF2F1 HECA HMBOX1 ZDHHC21 HESX1 PBXIP1 DNAJC1 CEP95 OR1D2 NELFCD ECM1 GABPB2 ABCC6 CLEC2D CPSF1 PLEKHA5 CBX8 RDH13 C5AR2 SLC41A3 LRRC14B TRIM73
E2F2 PARD3 BMP8A GTF2IRD2B MLXIP HMGA1 NRTN CPM CENPV TLE5 EIF3H PODXL2 PXDN SPRY1 OR10H5 SLC27A2 HMX3 NAP1L5 PMEPA1 BTN3A3 IL3RA TAF9 PHF11 TREX2 AJM1
BMF EGFL7 SLC12A2 IL12RB2 HLA-DOB ASB14 MSLN CSRP3 ANKRD9 HLA-E OSBP2 TCOF1 HOXA4 PTMA KAZALD1 THSD7A GALNT14 CCNB1IP1 L1TD1 TGIF2 LINGO1 CACNA1H GALM ATP23 TASL
PPP1R13L TCF7L1 OSER1 NEIL1 CCNE1 ZNF467 PPP1R3G FAM204A F8A3 SLC9A7 PARVG SDHA RSRC1 FYB1 CBX7 TAOK3 IDUA C1QTNF3 QARS1 POLR3G TAF1D JCAD

Down-regulated or lower (1386):
A2M, AACS, AARS1, ABCA1, ABCA3, ABHD6, ABI2, ABI3, ACAD8, ACCS, ACOT11, ACOX2, ACRBP, ACSM3, ACSS1, ACSS2, ACSS3, ACTA2, ACTG1, ACTN4, ACVRL1, ADA2, ADAMTS14, ADAMTS2, ADAMTS5,
ADAMTSL2, ADAMTSL4, ADAP2, ADARB1, ADCK2, ADCY6, ADGRA2, ADGRB1, ADGRE1, ADGRE3, ADGRG3, ADIPOR1, ADM2, ADORA2B, ADPRH, ADRA2A, ADRB3, AFG3L2, AGFG2, AGK, AGPAT4, AGXT, AK4, AKR1D1, ALDH1L2,
ALDH3A2, ALDH3B1, ALDH9A1, ALDOC, ALKBH3, ALOX12, ALOX15, ALOX5, AMOTL1, AMPD2, AMZ2, ANGPT4, ANKRD22, ANKRD27, ANKRD35, ANKRD42, ANKRD46, ANKRD52, ANKS6, ANO10, ANO5, ANO7, ANPEP, ANXA1, ANXA2,
ANXA6, ANXA8L1, AOAH, AOC1, AOX1, AP2A1, APH1B, APMAP, APOL4, APOL6, APP, AQP3, ARAP3, AREG, ARF1, ARF4, ARF6, ARFIP1, ARHGAP10, ARHGEF10, ARHGEF10L, ARHGEF11, ARHGEF17, ARHGEF40, ARHGEF7,
ARID3A, ARID3B, ARL2BP, ARL4C, ARMCX6, ARPC5, ARRB1, ARRB2, ARRDC4, ARSD, ARSG, ASAP2, ASB2, ASGR2, ASNS, ASPH, ASPHD2, ASS1, ATG4C, ATP1A2, ATP1A3, ATP2B1, ATP2B3, ATP6AP1, ATP6V0E2,
ATP8B2, AURKA, B3GALT4, B4GALNT3, B4GALT3, BACE1, BATF3, BCAT1, BCKDK, BCL2L1, BHLHE40, BIN1, BLOC1S4, BMP2, BMP6, BNIP3, BPI, BRD3OS, BSPRY, BTBD19, BUB1B-PAK6, C11orf21, C11orf24, C12orf75, C12orf76,
C19orf38, C1D, C1orf115, C2orf72, C3AR1, C5, C5AR1, CA13, CA2, CACFD1, CACNA1E, CACNB1, CALB2, CALHM2, CALR3, CAMK1D, CAMK2G, CAMKV, CAMSAP2, CAND2, CAPN2, CARD9, CARS1, CASP7, CATSPERT,
CAVIN3, CBR3, CBX6, CCDC102A, CCDC136, CCDC170, CCDC171, CCL2, CCL24, CCL3L1, CCL4L2, CCNA1, CCND3, CCR6, CD101, CD163L1, CD180, CD1E, CD209, CD244, CD276, CD300LF, CD40, CD48, CD58,
CD59, CD68, CD70, CD80, CD83, CD86, CD9, CD93, CDA, CDC25A, CDC42BPB, CDHR4, CDK14, CDON, CDPF1, CDRT15L2, CEACAM4, CEBPB, CEBPG, CECR2, CELSR1, CEP20, CERCAM, CFAP92, CFH,
CGAS, CHAC1, CHFR, CHI3L1, CHMP7, CHPT1, CHST13, CHST2, CILP2, CIROP, CISH, CLDND1, CLEC10A, CLEC12A, CLEC12B, CLEC1B, CLEC4M, CLEC5A, CLIC4, CLSTN1, CLU, CMBL, CMIP, CMKLR1, CMPK2,
CMTM6, CMTM7, CNKSR3, CNTNAP1, COL4A2, COL6A1, COPG1, CPAMD8, CPVL, CPXM1, CPZ, CRAT, CREBL2, CRISPLD2, CRLF2, CRTAP, CRYL1, CSF1, CSF1R, CSF2RB, CSGALNACT1, CSRNP1, CSRP1, CST7, CTNNA1,
CTNNAL1, CTSB, CTSZ, CX3CR1, CXCL8, CXCR2, CXCR3, CXorf38, CXorf58, CYB561A3, CYBB, CYBRD1, CYP2E1, CYP2S1, CYP2U1, CYP4F2, CYP51A1, DACT3, DAGLA, DCAF7, DCHS1, DCUN1D3, DDIT4, DDR1, DEGS1,
DEMA1, DENND10, DENND11, DENND1A, DENND5A, DERL1, DGKA, DKK2, DLG5, DLL1, DLST, DLX1, DLX2, DMWD, DMXL2, DNAAF19, DNAI3, DNAJC12, DNAJC5B, DOC2A, DOK3, DOK4, DPAGT1, DPF3, DPY19L2,
DPYD, DPYSL2, DPYSL3, DRAM1, DSE, DSTN, DUSP3, DUSP5, DUSP6, DYNC2H1, DYNLT4, DYRK3, DZIP1, DZIP1L, EBF3, ECSCR, EGFL7, EGLN1, EGR1, EGR2, EHD2, EHD4, ELFN1, ELMO1, ELMO2,
ELOVL1, EMILIN2, EML2, EMP1, ENDOD1, ENHO, ENOSF1, ENPP2, ENTREP3, EPAS1, EPDR1, EPHB2, EPHB3, EPX, ERFE, ERRFI1, ESPNL, ESYT1, ETV5, EVA1B, EVI5L, EXD2, EXT1, EXT2, EXTL1,
F13A1, F2RL3, F3, FADS2, FAM110B, FAM124A, FAM135B, FAM167A, FAM20C, FAM216A, FAM222A, FAM241A, FAM43A, FAM47E-STBD1, FAM81A, FAM89A, FANCE, FASN, FBN2, FBXO10, FBXO16, FBXO6, FBXW10B, FCAR, FCER1G,
FCER2, FCGR2A, FCGR2B, FCGR2C, FCGR3B, FCGRT, FDFT1, FERMT3, FGF6, FGFR1, FGL2, FGR, FIBCD1, FLNA, FLRT1, FLVCR2, FNIP2, FOSL1, FOXC1, FOXE3, FOXO3B, FPR1, FPR2, FUCA2, FURIN,
FXYD6-FXYD2, FYCO1, FYN, FYTTD1, G0S2, GABRG1, GALNT12, GARS1, GAS2L1, GAS6, GATA2, GCA, GCH1, GDAP1L1, GDPD4, GDPD5, GFPT1, GGH, GGT5, GJA3, GLB1, GLB1L2, GLIPR2, GNAS, GNB5,
GNE, GNG2, GNS, GOLM1, GPNMB, GPR137B, GPR141, GPR162, GPR20, GPR25, GPR3, GPR35, GPR55, GPR63, GPR65, GPR68, GPR84, GPT2, GRAPL, GRB10, GRIN2D, GRIP2, GRK1, GRK5, GSDME,
GSK3A, GSTM3, GUCY2F, GYPC, H1-0, HABP4, HAL, HBEGF, HCFC2, HCK, HCST, HEG1, HERC6, HHEX, HHIPL1, HJURP, HLA-DMA, HLA-DPA1, HLA-DQB2, HLA-DRA, HLA-DRB1, HLA-DRB3, HMCN1, HNMT, HNRNPUL2,
HOOK3, HOXA1, HPSE, HRH2, HS3ST1, HS6ST1, HSD11B1, HSPA1A, HSPA1B, HSPA1L, HSPA6, HSPB7, HSPG2, HTRA3, HYDIN, HYOU1, ID2, IDH1, IDS, IER3, IER5, IFI16, IFI6, IFIT2, IFIT3,
IFITM1, IFT57, IFT81, IGFBP2, IGFBP4, IGLL1, IGSF3, IGSF9, IKBIP, IKZF2, IL10RA, IL17RA, IL18BP, IL1R2, IL1RAP, IL21R, IL23A, IL2RB, IL31RA, IL4I1, IL7R, IMPG1, INAFM2, INAVA, INHBE,
INKA1, INPP1, INSIG1, INSIG2, INTS10, IP6K3, IPCEF1, IPO4, IQSEC2, IQSEC3, IRAK2, IRF4, IRF5, IRGM, IRS1, IRX3, IRX5, ISL2, ITGA11, ITGAM, ITGAX, ITGB2, ITGB7, ITIH1, ITM2C,
ITPKA, ITPRIPL1, JAK3, JAZF1, JDP2, JPH1, JPH2, JUN, JUP, KANK2, KATNB1, KBTBD8, KCNA3, KCNA5, KCNAB2, KCNE1, KCNH3, KCNH8, KCNJ2, KCNK13, KCNK17, KCNMB1, KCTD12, KCTD15, KCTD17,
KCTD6, KIAA0040, KIAA0319L, KIF13A, KIF17, KIF26B, KIFBP, KIFC3, KLF10, KLF2, KLF4, KLHDC7B, KLHL13, KLHL2, KLHL27, KLHL30, KLHL6, KLHL8, KLRF1, KLRG2, KPNA2, KREMEN1, KRT81, KRT86, KSR1,
L1CAM, LAMB3, LAMC1, LAMP5, LAMTOR3, LCN2, LDLR, LDLRAD4, LDLRAP1, LEPROT, LEPROTL1, LGALS12, LGALS3, LGALS3BP, LILRA1, LILRA6, LILRB2, LIN7A, LIPN, LLGL1, LMBR1, LMCD1, LOC102724560, LONP1, LONRF1,
LPAR5, LPO, LPP, LRCOL1, LRIG1, LRRC25, LTA4H, LTBP4, LXN, LY6D, LYRM1, LYSMD2, LYZ, LZTS1, MAFG, MAGEF1, MAN1C1, MAN2B1, MAP3K12, MAP3K6, MAP3K9, MAP4K1, MAP4K2, MAPKAPK3, MAPRE3,
MARS1, MARVELD1, MBNL2, MBOAT7, MC1R, MCEMP1, MCFD2, MCOLN2, MCTP1, MCUB, MCUR1, MDFIC, MEIOC, MEIS3, MERTK, METAP1, METTL4, METTL9, MFSD2A, MGAM, MGAM2, MGAT4A, MGST1, MID1IP1, MINDY3,
MINDY4, MINPP1, MIOS, MITF, MKRN1, MLC1, MLF2, MLKL, MLLT3, MLXIPL, MMD, MMP2, MMP28, MMP9, MNDA, MOB4, MORC2, MPZ, MPZL1, MPZL3, MRAS, MRTFB, MS4A3, MSMO1, MSRB3,
MTARC1, MTHFD1L, MTHFD2, MTMR14, MUC1, MUSK, MXRA8, MYADM, MYC, MYH6, MYL12A, MYL9, MYO1A, MYO1E, MYOF, N4BP2L1, NAAA, NAB2, NACC1, NAGS, NANOS3, NAPG, NAV1, NAV3, NCF2,
NCKAP5L, NDC80, NDRG2, NDUFA2, NES, NEURL1B, NFAM1, NFKBIZ, NHERF1, NHSL2, NIBAN1, NIBAN2, NID1, NIP7, NIPSNAP1, NKIRAS2, NLRP1, NLRP12, NLRP2, NME8, NMNAT3, NMT2, NOD2, NOM1, NPAS4,
NPIPA5, NPW, NQO1, NRP1, NRP2, NRROS, NRXN2, NT5DC2, NUDT16, NXPE3, OAF, OCSTAMP, ODAD3, OGFRL1, OLFML2A, OPN3, OPN4, OPTN, OR2J3, ORAI3, ORM2, OSBPL5, OSCAR, OTOF, OTUD7B,
PABPC1L, PADI4, PALM, PAOX, PCDH12, PCDH15, PCDHGC3, PCGF2, PCIF1, PCK2, PCMT1, PCTP, PDE1C, PDE4B, PEA15, PEAK3, PEAR1, PECR, PEG10, PEG3, PELI3, PER1, PFKFB4, PFKM, PGBD5,
PHACTR3, PHC1, PHETA2, PHF10, PHF19, PHGDH, PHLDB1, PI4K2A, PIGG, PIGS, PIGU, PIGX, PIGY, PIK3R6, PILRA, PIM2, PIP4P2, PIP5K1A, PIPOX, PITPNA, PITPNM1, PJA1, PKIB, PLAGL1, PLAU,
PLAUR, PLB1, PLCB4, PLEKHA6, PLEKHA7, PLEKHG3, PLEKHH3, PLEKHO2, PLIN2, PLK1, PLK3, PLOD1, PLPP1, PLSCR1, PLVAP, PLXDC2, PLXNA2, PLXND1, PM20D1, PNCK, PNMA1, PNOC, PNPLA3, POFUT1, POGLUT3,
POLR3D, PPM1F, PPM1K, PPM1M, PPP1R14C, PPP1R18, PPP2CB, PPY, PRAG1, PRCP, PRELID2, PRICKLE3, PRKCA, PRKCD, PRKCSH, PRKD2, PRLR, PRMT2, PRNP, PROB1, PROCR, PROSER3, PROX2, PRR3, PRR5L,
PRRT4, PRSS36, PRSS37, PSAT1, PSD3, PSMG2, PSPH, PSRC1, PSTPIP1, PSTPIP2, PTCH1, PTGDS, PTGER2, PTGIR, PTGIS, PTGR1, PTGR2, PTGS1, PTP4A3, PTPN18, PTPN3, PTPRA, PTX3, PTX4, PUDP,
PVR, PXMP2, PXT1, PYGL, PYURF, QNG1, QPRT, QSOX1, RAB15, RAB17, RAB18, RAB1A, RAB20, RAB31, RAB32, RAB33A, RAB35, RAB36, RAB37, RAB43, RAD23A, RAET1E, RAP1A, RAP1GAP, RAP2A,
RAP2B, RARA, RASGRF1, RASSF4, RBFOX2, RBM47, RBP4, RCAN1, RCN1, RDH11, RECK, RETN, RFLNB, RFTN1, RGL4, RGS18, RGS20, RGS9BP, RHBDL3, RHNO1, RHOB, RHOF, RHOH, RHOU, RIN3,
RIPOR2, RMDN3, RNASE1, RNF145, RNF175, RNF185, RNF19B, RNF41, ROGDI, ROPN1L, ROS1, RPS6KA4, RSPO1, RSU1, RTKN, RTL5, RTL8B, RTN4, RTN4RL1, RTN4RL2, RUMY3, RUNX3, S100A12, S100A8, S100A9,
S100P, S1PR5, SAMHD1, SAP30, SARDH, SARS1, SAV1, SBDS, SCAMP5, SCARB1, SCARB2, SCCPDH, SCD, SCFD2, SCG2, SCGB2B2, SCIMP, SCN4B, SCPEP1, SDC4, SEC22C, SEMA4A, SEMA4B, SEMA7A, SEPSECS,
SERPINA1, SERPINB1, SERPINB10, SERPINH1, SERPINI1, SESN2, SESN3, SESTD1, SETD3, SEZ6L, SEZ6L2, SFTPA2, SFXN5, SGPP1, SGSH, SH2D3C, SH3BP4, SH3BP5, SH3PXD2A, SH3PXD2B, SH3TC1, SHCBP1, SHISA7, SHMT2, SIAH2,
SIGLEC1, SIGLEC10, SIGLEC11, SIGLEC12, SIGLEC14, SIGLEC16, SIGLEC5, SIGLEC6, SIGLEC7, SIGLEC9, SIPA1, SIRAL2, SIRPA, SIRPB1, SIRPB2, SLAIN1, SLAMF1, SLAMF8, SLAMF9, SLC11A1, SLC16A9, SLC17A7, SLC1A4, SLC1A5, SLC20A1,
SLC22A31, SLC24A3, SLC25A25, SLC26A11, SLC26A8, SLC26A9, SLC27A3, SLC28A3, SLC2A3, SLC2A6, SLC31A1, SLC31A2, SLC35A5, SLC35D3, SLC39A1, SLC39A13, SLC39A8, SLC43A3, SLC44A1, SLC44A2, SLC4A2, SLC4A3, SLC6A20, SLC7A5, SLC7A7,
SLC7A8, SLC8A1, SLC9A1, SLC9C2, SLCO3A1, SLCO4C1, SLFN12L, SLPI, SMARCD3, SMIM3, SMKR1, SMPDL3A, SMTNL2, SMU1, SNAI1, SNAPC1, SND1, SNPH, SNTB2, SNURF, SNX11, SNX20, SOCS1, SOCS2, SOCS3,
SORL1, SORT1, SOS1, SP140, SPARC, SPINDOC, SPINT2, SPIRE1, SPNS2, SPOCK1, SPRY2, SPRY4, SPRYD3, SPRYD7, SPTB, SPTSSA, SQLE, SRC, SRD5A1, SREBF1, SRF, SRP68, SRSF8, SSC5D, ST6GALNAC6,
STAB1, STAMBP, STAP1, STARD3NL, STC2, STING1, STK39, STK4, STON1, STON1-GTF2A1L, STON2, STS, STT3A, STXBP1, STXBP5, SULF2, SUSD1, SUSD3, SV2A, SWAP70, SYNE1, SYNGR3, SYNPO, SYT12, SYT3,
TAC4, TACC1, TACC2, TAGAP, TANC1, TAPT1, TAS2R40, TBC1D10B, TBC1D15, TBC1D16, TBC1D30, TBC1D31, TBXA2R, TCP11L1, TDRD9, TDRKH, TENT5A, TENT5B, TERF2IP, TESC, TESPA1, TGIF1, THAP10, THAP11, THEMIS2,
TIAM1, TIGAR, TIMP2, TIPE3, TJP2, TK2, TKTL1, TLCD3A, TLNRD1, TLR2, TLR7, TLR8, TM9SF1, TMC8, TMEM119, TMEM14A, TMEM150B, TMEM158, TMEM163, TMEM176A, TMEM176B, TMEM214, TMEM216, TMEM229B, TMEM243,
TMEM250, TMEM255A, TMEM263, TMEM273, TMEM278, TMEM35B, TMEM45A, TMEM54, TMEM63C, TMEM68, TMOD2, TMPRSS11D, TMT1B, TMX4, TNF, TNFRSF10A, TNFRSF10D, TNFRSF11A, TNFRSF1A, TNFSF13, TNFSF13B, TNK2, TNN, TNS1, TOR1A,
TOX2, TPK1, TPM4, TPST1, TPST2, TRAF1, TRAPPC9, TREM1, TREM2, TREML2, TREML4, TRHDE, TRIB3, TRIM16, TRIO, TRIQK, TRNP1, TRPM2, TRPV6, TSGA10IP, TSHZ3, TSNAX, TSPAN14, TSPAN15, TSPAN32,
TSPAN33, TSPOAP1, TSR1, TTC28, TTC9C, TUB, TUBA1A, TUBB4A, TUFT1, TWSG1, TXNDC12, TXNDC15, TXNDC2, TYMS, UACA, UBFD1, UBQLNL, UBR7, UBXN10, UCP2, ULBP3, UNC13D, UNC5B, UPP1, USP13,
USP14, USP48, UXS1, VAPA, VASH1, VASP, VAT1, VCAN, VEGFA, VHL, VIM, VIPR1, VIT, VPS35L, VSIG10, VSIG10L, VSIG2, VWA1, VWA7, WARS1, WASF1, WIPI1, WNT7B, WRNIP1, WSB2,
XBP1, XIRP1, XKR8, XXYLT1, YARS1, YBX3, ZBTB16, ZBTB45, ZBTB47, ZDHHC14, ZFP37, ZFP69, ZFP92, ZFYVE28, ZG16B, ZNF117, ZNF134, ZNF141, ZNF155, ZNF185, ZNF211, ZNF22, ZNF253, ZNF28, ZNF286A,
ZNF302, ZNF319, ZNF331, ZNF334, ZNF367, ZNF416, ZNF438, ZNF536, ZNF541, ZNF550, ZNF562, ZNF566, ZNF569, ZNF584, ZNF598, ZNF605, ZNF608, ZNF629, ZNF669, ZNF680, ZNF697, ZNF701, ZNF703, ZNF705G, ZNF709,
ZNF717, ZNF721, ZNF76, ZNF761, ZNF772, ZNF80, ZNF808, ZNF83, ZNF850, ZSCAN5A, ZYX

Gene list: GSE185519 4 V 7 GILTERITINIB HUMAN
Study: GSE185519
